# Sodium Salicylate_SW48

Organism: Homo sapiens
Source: Harmonizome dataset Tahoe Therapeutics Tahoe 100M Perturbation Atlas
Set type: drug perturbation
Association: gene-drug perturbation associations by differential expression of gene following drug perturbation
Measurement: gene expression by RNA-seq

Sodium Salicylate perturbation in SW48 cell line (Tahoe Therapeutics)

Increased expression (100):
- EGFR (epidermal growth factor receptor)
- EEF2 (eukaryotic translation elongation factor 2)
- PHLDA1 (pleckstrin homology like domain family A member 1)
- SLC2A1 (solute carrier family 2 member 1)
- FLNA (filamin A)
- HSP90AB1 (heat shock protein 90 alpha family class B member 1)
- ITGA2 (integrin subunit alpha 2)
- YAP1 (Yes1 associated transcriptional regulator)
- CENPF (centromere protein F)
- ATXN1 (ataxin 1)
- MACF1 (microtubule actin crosslinking factor 1)
- MYH9 (myosin heavy chain 9)
- CPOX (coproporphyrinogen oxidase)
- FAT1 (FAT atypical cadherin 1)
- ITGA6 (integrin subunit alpha 6)
- RNF43 (ring finger protein 43)
- KIAA0040 (KIAA0040)
- NAV2 (neuron navigator 2)
- FNDC3B (fibronectin type III domain containing 3B)
- APLP2 (amyloid beta precursor like protein 2)
- CD44 (CD44 molecule (IN blood group))
- POTEF (POTE ankyrin domain family member F)
- TJP1 (tight junction protein 1)
- PDE4B (phosphodiesterase 4B)
- SEPTIN9 (septin 9)
- PKM (pyruvate kinase M1/2)
- RPS4X (ribosomal protein S4 X-linked)
- KRT18 (keratin 18)
- PDE4D (phosphodiesterase 4D)
- GCLC (glutamate-cysteine ligase catalytic subunit)
- FTH1 (ferritin heavy chain 1)
- ASPH (aspartate beta-hydroxylase)
- TGFBR2 (transforming growth factor beta receptor 2)
- PLEC (plectin)
- LUC7L3 (LUC7 like 3 pre-mRNA splicing factor)
- CCNL1 (cyclin L1)
- SMAD3 (SMAD family member 3)
- USP6NL (USP6 N-terminal like)
- DCBLD2 (discoidin, CUB and LCCL domain containing 2)
- HIVEP2 (HIVEP zinc finger 2)
- FN1 (fibronectin 1)
- VEGFA (vascular endothelial growth factor A)
- CENPE (centromere protein E)
- TOP2A (DNA topoisomerase II alpha)
- EIF4G1 (eukaryotic translation initiation factor 4 gamma 1)
- IGSF9B (immunoglobulin superfamily member 9B)
- TPM3 (tropomyosin 3)
- BLTP1 (bridge-like lipid transfer protein family member 1)
- EFNB2 (ephrin B2)
- ITPR3 (inositol 1,4,5-trisphosphate receptor type 3)
- DST (dystonin)
- NT5E (5'-nucleotidase ecto)
- BRD2 (bromodomain containing 2)
- HNRNPA1 (heterogeneous nuclear ribonucleoprotein A1)
- SLC30A10 (solute carrier family 30 member 10)
- KDM6B (lysine demethylase 6B)
- RNPS1 (RNA binding protein with serine rich domain 1)
- NFAT5 (nuclear factor of activated T cells 5)
- CHD4 (chromodomain helicase DNA binding protein 4)
- SMC1A (structural maintenance of chromosomes 1A)
- PCBP2 (poly(rC) binding protein 2)
- ARHGEF2 (Rho/Rac guanine nucleotide exchange factor 2)
- FAM120A (family with sequence similarity 120 member A)
- SPTAN1 (spectrin alpha, non-erythrocytic 1)
- BCL2L1 (BCL2 like 1)
- SLTM (SAFB like transcription modulator)
- ZFP36L1 (ZFP36 like 1 zinc finger CCCH-type)
- SRRM2 (serine/arginine repetitive matrix 2)
- RUNX1 (RUNX family transcription factor 1)
- FOSB (FosB proto-oncogene, AP-1 transcription factor subunit)
- SF3A1 (splicing factor 3a subunit 1)
- CNOT1 (CCR4-NOT transcription complex subunit 1)
- ANKRD12 (ankyrin repeat domain 12)
- EIF4A2 (eukaryotic translation initiation factor 4A2)
- LRBA (LPS responsive beige-like anchor protein)
- HIVEP3 (HIVEP zinc finger 3)
- COPA (coat protein complex I subunit alpha)
- TGFB2 (transforming growth factor beta 2)
- STAT3 (signal transducer and activator of transcription 3)
- SPTBN1 (spectrin beta, non-erythrocytic 1)
- ACTN1 (actinin alpha 1)
- KPNA4 (karyopherin subunit alpha 4)
- SIPA1L1 (signal induced proliferation associated 1 like 1)
- SAMD5 (sterile alpha motif domain containing 5)
- MED13L (mediator complex subunit 13L)
- MIDEAS (mitotic deacetylase associated SANT domain protein)
- EIF5 (eukaryotic translation initiation factor 5)
- RPL3 (ribosomal protein L3)
- NCAPG2 (non-SMC condensin II complex subunit G2)
- USP8 (ubiquitin specific peptidase 8)
- F2RL1 (F2R like trypsin receptor 1)
- ZNF638 (zinc finger protein 638)
- YWHAG (tyrosine 3-monooxygenase/tryptophan 5-monooxygenase activation protein gamma)
- UBA6 (ubiquitin like modifier activating enzyme 6)
- HOXB6 (homeobox B6)
- PPARD (peroxisome proliferator activated receptor delta)
- MPP2 (MAGUK p55 scaffold protein 2)
- PRPF8 (pre-mRNA processing factor 8)
- NCKAP1 (NCK associated protein 1)
- LENG8 (leukocyte receptor cluster member 8)

Decreased expression (100):
CD55 PTMA HSPA5 TMSB10 IER3 RPL35A ACTG1 RPL34 HSP90B1 FHIT RPS24 RPS6 TPT1 VCL FRAS1 LAMB3 FLOT1 KLF5 GAPDH GPC5 RPL26 RPS8 HDAC2 LMO7 GPRC5A
JARID2 RPLP1 RPL12 RPS3 RAD51B RPL23 RSL1D1 RPL19 CUX1 RPS29 RPS25 SERINC5 MTHFD1L RPL37A S100A6 OSBPL3 NR4A1 RPS27A RPS13 RPL31 AGAP1 RPL5 RPS5 UBC MTDH
RPL32 RPL4 RPS17 ZCCHC7 RPS12 RPLP0 NDRG1 SMYD3 RPL37 SQSTM1 MTAP HSPD1 RPS23 ITPKC RPL11 LRP8 RAB1A IMMP2L GPHN RPLP2 CANX MBNL1 HSP90AA1 RACK1 OSBPL10
EPCAM RPS19 VDAC1 P4HA1 AP3B1 RPL36 MAML3 RPS16 CCND1 KLK10 RPS15 RPL36A EIF1 RPS27 ASNS CDK13 RPS20 RPL8 RPL30 MAP4 NAP1L1 BMP2K IARS1 ANKS1A RPS21
